# Copper Regulation Hif-1 Activity GSE120523 1

Organism: Homo sapiens
Source: Enrichr library RNAseq Automatic GEO Signatures Human
Set type: genes differentially expressed between conditions of a GEO RNA-seq study

Up-regulated or higher (250):
ABCA2, ABCA7, ABI3BP, AC002398.9, AC004057.1, AC005943.2, AC025335.1, AC068533.7, ACTA2, ACTMAP, AD000671.6, ADAMTS6, ADGRD2, AFF3, AL136097.1, AL589743.1, ALDH1L2, AP000275.65, ATOSB, ATP6AP1L, ATP9B, AURKAP1, BCAS1, BTBD2, C11orf91,
C19orf33, C1QTNF6, C2orf15, C9orf85, CAMTA2, CAPN5, CARD11, CAVIN3, CCDC134, CCDC85C, CCNB1IP1, CCNL2, CDK16, CDKN3, CEP126, CIDECP1, CLCF1, CLDN15, CLIC3, CNTROB, COA4, COA5, COL5A1, COLGALT1, CPA4,
CUL9, CXorf38, CYP27C1, DAZAP1, DBF4B, DLX1, DNAAF3, DNAH10OS, DPP9, DRAP1, DRICH1, DUS2, DUS3L, DUSP1, ECE1, EFR3B, ENO3, EPAS1, EPHA5, ERLIN2, FAAP100, FAM156A, FAM167B, FAM86DP, FAM90A13,
FIS1, FOXF1, FOXRED2, FSTL1, GAS2L1, GATAD1, GGA1, GLIS2, GNL1, GOLGA3, GOLGA8B, GP6, GPX1, GTF2H2, GTF2IP13, GYS1, H3P6, HCFC1R1, HERC3, HOXA7, HOXD3, HSPG2, HYPK, ID1, IER3,
IGFBP3, IKBKGP1, IRF2BPL, IRF3, ITGB1P1, ITGB4, KCTD16, KLF2, KRT15, KRT7, LA16C-306E5.2, LAMA5, LAMB3, LARP6, LBH, LIME1, LMNTD2, LPAL2, LPCAT4, LRRC71, LSM12P1, LSM4, MAMDC4, MAP2K7, MDFI,
METTL25B, MIB2, MIDN, MIF4GD, MLKL, MST1, MT-ATP8, MTATP6P1, MYH3, NABP2, NCF2, NCKIPSD, NCOR2, NDOR1, NFIA, NGRN, NISCH, NLRC3, NOL9, NOS3, NPRL3, NR1D1, NUDT17, ODAD2, P3H4,
PABPC1, PAFAH2, PCSK7, PEX26, PIP5K1C, PKN3, PLA2G6, PLCXD1, PLEC, PLVAP, PLXNB2, POFUT4, POLM, PPIL2, PPP1R13L, PROSER3, PRR12, PRR3, PRR7, PSAT1, PSPH, PTGDS, RAC2, RAD23A, RASIP1,
RBMS2, RHOF, RNF166, RP1-130H16.18, RP11-123K3.4, RP11-15J10.8, RP11-166B2.1, RP11-206L10.2, RP11-274B21.2, RP11-463D19.2, RP11-5A19.5, RP11-641D5.1, RP11-977G19.10, RP4-669L17.8, RPS4XP5, RPS6KA4, S100A11, SDHAF1, SEMA3F, SH3BGRL3, SH3BP2, SHANK3, SLC26A1, SLC39A10, SLC9A8,
SLX1A, SMAD6, SMAD7, SPPL2B, SRRM1, SSTR5, ST6GALNAC1, ST6GALNAC4, STPG1, SULT1A4, SYT11, TADA3, TBC1D3B, TBC1D3I, TCF7L2, TFAP4, TINAGL1, TMEM134, TMEM175, TMEM250, TNFAIP3, TOR2A, TOR4A, TPCN1, TRAF3IP2,
TRAPPC1, TRNP1, TSPAN1, TSSK3, TTLL3, TUBGCP6, TZMP1, USP21, UVSSA, VMAC, VPS11, WBP1, WDR88, WDR90, WFIKKN1, WWC3, XXYLT1, YJU2B, ZBTB45, ZFP36L1, ZMIZ2, ZNF234, ZNF470, ZNF488, ZNG1B

Down-regulated or lower (250):
SPRY1, UVRAG, DSTN, MT1E, TACSTD2, DUSP4, P3H2, SDHD, CHKA, MMADHC, TMEM97, NBL1, NQO1, TNFSF18, CCDC180, FSD2, CHPT1, DYNC1LI1, UBE2E1, MSMP, PPP1R16B, MOSPD1, CTD-2021K4.1, MAGEA12, RPL23AP7,
PTPN2, ACO1, TDRKH, ZFAND5, HDX, ACAT2, CYSTM1, MT1X, COX11, DHX40, PGD, CMAS, UTP18, PARL, MAN1A1, TM4SF18, STING1, EXOC6, RP13-685P2.7, RFLNB, PLCL2, DEPP1, PLCB1, IFT56, WLS,
AXIN2, CCT2, HES2, IFRD1, RCHY1, PRDX3, CNKSR3, ZSCAN31, GCLM, ANXA7, CLEC2B, TXNRD1, SAP30, ITGB3, MED21, PSMC1, HSPA5, MAPRE3, RRAGC, B4GALNT1, RP11-426L16.10, GLO1, RBMX2, PSMD10, CUL3,
GPR176, SMCO2, EIF4E, HBP1, YPEL2, APLN, RPL12P14, HMGCS1, EML5, CTC-435M10.3, TM4SF1, MNAT1, SLC4A3, DDX1, GDF6, FAM81A, IL6R, BLVRA, PTGS1, TMEM70, SRXN1, GYG1, PTP4A1, CSRP1, TXNDC9,
EMG1, CHD4, SNRK, SEPTIN5, RP11-903H12.5, CFAP45, TGIF2-RAB5IF, SLC7A11, RP5-850E9.3, GNG10, NBPF26, FAM107B, FKBP4, ME1, SUMO2, RASL11A, LACC1, ALDH3A2, METTL5, PLAAT4, DTWD1, PYURF, ACSL5, CH17-64J14.4, SH3RF1,
PLD6, MRPL13, PSME4, BEST1, HERPUD1, RP4-756H11.5, ATF4, HHEX, SUMO1, AKR1C3, SLC2A12, SNRNP40, MAP2K4, SLC35G2, LMO2, RGCC, TCEAL8, CYP51A1, SMARCE1, FDFT1, SCOC, PFN2, SNN, H4C8, TRIM16L,
PPP2CB, ASRGL1, FRG1FP, ZRSR2P1, PI4K2B, BZW1, YWHAQ, APBA1, AP3M2, PSMA2, ZACN, BMS1P12, MOB4, A4GALT, OGDHL, CYCS, EMP2, SNORC, CCNG1, TCTN3, DHFRP1, SLC30A1, OSGIN1, GALNT16, LTV1,
UBE2J1, EGR1, STEAP1B, SLX1B, AP000580.1, MMP14, UNKL, CNN3, RPL9, ABHD4, MSH2, IL1RAPL1, CYRIB, STK17A, RP11-456N14.6, E2F6, SELENOF, BCAP29, NAE1, AMIGO2, RP11-717K11.2, NARS1, STC1, UNC13C, TARDBP,
SMOX, DHX9, BCAS4, ORC4, CALCRL, TRIP6, MTMR6, CH17-264B6.4, TMEM237, UBE2L6, RP11-443P15.2, NKIRAS1, TRIM16, RNPC3, SQSTM1, AFAP1L1, WT1, PDRG1, MOSMO, BCL2, GEMIN2, MYBPH, MSMO1, PPP1R2, SEC14L1,
MLLT11, GCNT2, SOX17, USP14, AK3, AC097374.2, PDE8B, MTMR2, SQLE, ABHD5, ASF1A, OAT, AASDHPPT, SNX18P3, PIR, CCNYL1, ARHGAP24, C1QL4, TRMT61B, ATF3, B3GNT2, SC5D, SYT3, HMOX1, MORN2

Study: GSE120523
